Organism: Homo sapiens
Source: Harmonizome dataset LINCS L1000 CMAP CRISPR Knockout Consensus Signatures
Set type: gene perturbation
Association: gene-gene associations by differential expression of gene A following perturbation of gene B
Measurement: gene expression by L1000 assay

Increased expression (249):
SPRED2, SSBP2, SFN, S100A2, EMX2, TYRP1, SEMA3C, HSPB1, SPRR1B, CSTA, PERP, CD9, TPM4, S100A9, KRT5, MOXD1, PKM, S100A8, SPRR1A, PLIN3, TNNT1, DACH1, CXCL14, KRT6A, FGFBP1,
DLK1, GLTP, AQP3, CRYBG1, DSP, KRT1, NSG1, HTRA1, SPINK5, HEBP2, GUSBP3, RAB25, STXBP2, POLR2L, AUTS2, FBN2, CALML3, IGFBP2, LORICRIN, IL10RB, AREG, S100A11, GPSM2, TUBB2B, SIRT3,
ALDOA, ENO1, CRABP2, LSP1, KRT14, TRIM29, KRT10, SPRR2B, TMEM45A, PPP1R3C, ITGAE, LYPD3, MLF1, PLBD1, COCH, LOXL1, PI3, FGFR3, ELN, ALOX5AP, S100A7, KRT16, CA12, GUK1, TAGLN2,
RFC2, JUP, OLFML3, TP53TG1, ILK, PPP1CA, NREP, STAT3, LAMP5, RHOC, SUMO3, LGALS1, OPHN1, ATP2B1, IDH2, DDX11, RNF43, DES, STAP2, NOTCH3, APH1A, GNAS, KRT2, CLDN3, SPRY2,
LYPD1, ERBB3, GNB2, SDC1, BCL3, TWF2, RTN2, SMARCD2, SLC12A2, NBEAL2, SLURP1, PKP3, STYXL1, SVIL, SYNGR3, ACP6, SCNN1A, F2RL1, CDK2AP1, SORBS3, THBS4, MB, LAPTM5, NPEPL1, PCSK1N,
AURKB, MAZ, HIP1, FLOT2, QPRT, SLPI, TUBA4A, KRT6B, ZFP36L1, MEIS1, TPSAB1, SPRY1, PCOLCE, CDC42, SLC2A4RG, TBC1D16, LY6D, ECM1, FOLR1, EXPH5, ARRB2, FGFR1, SPRY4, MANSC1, MFAP2,
PDGFC, CABIN1, NYNRIN, ARL6IP4, CNN2, SNRPB, ESR1, ANXA6, TNNC1, GAS2, NNAT, FAM162A, P3H4, DSG1, COLEC12, SLN, UBE2E3, TLE5, KLF5, RIPK4, SELENOP, CLCA2, MGLL, PPID, MREG,
GTF3A, PFKL, ID1, DOK5, PGK1, TRIM16, TGFB1, HOPX, MAL, OAZ1, SHB, PTMS, S100A14, CTSZ, FLNA, NFIC, BAX, PRR7, ADSL, ORAI2, TNNI2, PLCB1, ZNF185, IFRD2, BCAT2,
IVL, ATP5F1D, TIMM17B, BSPRY, CNPY3, TIMM8B, MSRB2, PEG10, MRPL23, COPS7A, GFUS, SIGIRR, KCTD12, CLIC1, IFITM2, F12, CAPG, PPP1R14B, EPRS1, OGFOD1, MAP3K6, DPEP1, RPL36, MSLN, H1-10,
DCAF10, VASP, ADAT1, SMAGP, APRT, GARS1, GRK2, SNCA, CD82, EIF3I, PDGFRA, ID3, SELENOW, MRPS18A, SLC35E1, UQCRC1, FHL3, ENC1, PCP4, TCTN2, TNNI1, BBLN, COQ8A, THBS1

Decreased expression (250):
HSPA1A, DNAJA3, PTK2, PLAAT3, CHAC1, ADO, CXCL13, GOLGA8A, ALDH1A1, SERPINB9, NEAT1, IRS2, AKAP12, HSPH1, CXCL11, FABP4, CA2, GZMA, CCL8, SERPINA1, SGK1, HHEX, WARS1, GABRP, CCL4,
IFI27, EGR2, GRK5, GBP1, CXCL9, NPY1R, NTRK2, ATP6V1C1, HSPA6, POSTN, SPOCK1, ADM, SLC16A1, HSD17B6, C3, SLC39A14, MXI1, LUM, CD40, OFD1, RUFY3, GBP2, DCLK1, SLC19A2, RABGGTB,
MARCHF3, SORD, RNF128, EPB41L3, CXCL10, GCH1, DIO1, AKR1B1, IFI44L, SORBS2, TGM2, GREM1, RSAD2, CCN2, COL15A1, CD69, CAV2, RTN1, IFNG, PLAAT4, SLC30A1, CREB3L2, SULT1C2, GNG11, TOX3,
CXCR4, TPP1, RPL10, F5, PLOD2, GULP1, SOX9, BEX1, PTGER4, GZMB, PPFIA1, LXN, ATP6V1D, PLA2G7, GALNT12, MCAM, TJP2, THSD7A, GSAP, RARRES1, CLEC2B, IDO1, TXNRD1, ADIRF, NFE2L3,
CD55, DNAJA1, LIPG, GOLM1, MICB, CSRP2, APOL1, ANXA1, LRPPRC, ADH1B, CTSL, AIM2, P2RY14, DDAH1, FOXO1, LGALS2, G0S2, TCERG1, ZDHHC6, STC2, MICAL2, HSPB8, ELOVL5, ENTREP1, SFRP4,
CLDND1, SLC3A2, RSRP1, ZFAND5, OGN, TM4SF4, GATA6, NARS1, COL14A1, TIPARP, VAMP1, PICALM, STOM, PPP1R15A, TFF3, PRKACB, EDRF1, ANOS1, PLPP1, NUP58, SLC35D1, MCM2, LRP2, RGS5, TRIM22,
SCGB2A2, EFHD1, IMPA1, MED1, TCN1, IL6, AMIGO2, ABHD3, UXT, CSRP3, AKR1C3, GIMAP6, BASP1, FGL2, FYB1, ASPN, GNA11, MINPP1, FKBP4, PAWR, USPL1, ARNT2, MSMB, LARP4, MET,
H2BC5, TMEM135, MMP12, IRAK3, TAF1D, GLUL, HLA-DOB, GABARAPL1, FNBP4, TFEC, RHOB, CPS1, ACKR3, MNDA, DUSP5, EIF5B, KCNJ16, PCSK5, TAP1, MTUS1, HTATIP2, CCDC86, SCAF4, THPO, TMEM176B,
FOXJ3, SLC6A14, RBM34, MSN, ESF1, CXCL8, GSTA1, BAZ1A, SLAMF7, PIR, SLC4A4, SH3BP4, METTL3, GBA1LP, UGT8, INHBA, GPRC5B, ELMO1, TMED5, IGFBP5, CYP1B1, TSHR, ENPP1, MID1, HLA-DMB,
FGFR2, ECM2, CSPP1, SERPINA3, S100A10, ARL4A, ABAT, ZCCHC2, SALL1, GZMK, PSAT1, SEMA6A, MYBL1, DDX3X, EDNRB, CEBPB, ZFC3H1, ABCA8, ASAP2, ZNF267, MAN2A1, TP53BP2, ASPA, MAGEA3, ASS1

Gene list: BNIPL
BCL2/adenovirus E1B 19kD interacting protein like. The protein encoded by this gene interacts with several other proteins, such as BCL2, ARHGAP1, MIF and GFER. It may function as a bridge molecule between BCL2 and ARHGAP1/CDC42 in promoting cell death. Alternatively spliced transcript variants encoding different isoforms have been described for this gene. [provided by RefSeq, Aug 2011] (NCBI Entrez Gene Database, 149428)
Link: https://ncbi.nlm.nih.gov/gene/149428
